Organism: Homo sapiens
Source: CM4AI KOLF21J CRISPRi Gene Perturbation Atlas, Harmonizome

Up-regulated genes (242):
AACS, ABCG4, ABRA, ACTB, ADAM8, ADGRA1, ADGRG3, AGT, AKAP1, ALDH3A1, ALDH8A1, AMDHD1, ANGPTL3, ANXA10, ANXA9, AP1S1, APLNR, ARL14EPL, ASB10, ASIC4, ASPA, ATG4A, ATOX1, ATP2B3, ATP6V1H,
B3GNT4, BCL2A1, BPNT2, BRPF3, BTNL9, C11orf98, C19orf67, C1QTNF9, C3orf49, C6orf52, C9orf152, CAMK2A, CAPN3, CATSPER3, CCDC170, CCL5, CCN6, CCR6, CCR9, CD6, CDYL, CFAP144, CFAP54, CHRNA1, CLCNKB,
CMPK2, CORO6, CPA2, CRYBA4, CSAG3, CSPG5, CUL3, CX3CL1, CYP2A13, DAP, DCAF15, DHRS2, DIO3, DNAAF8, DNAJC5G, DOK6, DRC7, ECEL1, ELAVL4, ELOB, ELOVL5, ENKD1, F2RL2, F7, FAIM2,
FAM229A, FAM3D, FGF7, FOLH1, FOXE1, FOXS1, FXYD3, GALNT11, GCDH, GCM2, GIPR, GLOD5, GLYR1, GPD1, GPRASP1, H1-1, H3-7, HAS1, HAUS5, HHEX, HIGD1B, HLA-DOA, HNRNPUL1, IER5L, IFIT2,
IRF1, ISL1, KCNJ8, KCNRG, KCNS1, KLHL9, LCP1, LDHAL6A, LHX2, LIG4, LOC107986837, LRFN3, LSMEM1, LURAP1L, MAJIN, MARCOL, MCM7, MOAP1, MOV10L1, MROH6, MYH13, MYH6, NAA11, NAA80, NAALADL2,
NKD2, NMBR, NPB, NRAP, NRF1, NTRK2, NUDT17, OAZ2, OOSP4A, OR2D2, OR5B12, OSR2, P2RY13, P2RY2, PADI4, PCDH12, PCDH19, PCDHAC1, PCDHB10, PDE7B, PEX11B, PGBD4, PHEX, PIGO, PIK3C2G,
PLA2G2A, PLCH2, PLEKHG4, PLIN1, POMC, PPP1R3C, PPP1R3E, PRAP1, PRB1, PRCD, PRR33, PRRX1, PRSS21, PRSS50, PTPRC, PWWP3B, PYGB, RAD9B, RAMP1, RASD1, RBPJL, REG1A, RGPD6, RGS11, RIPOR1,
RNPEPL1, RPL27A, RSPH10B2, RSPH14, S100G, SACK1A, SCGB1A1, SCIN, SCN10A, SCPPPQ1, SEMA6B, SHISA3, SHISA4, SHKBP1, SHOX2, SIGLEC15, SLA, SLC17A6, SLC22A6, SLC22A9, SLC5A2, SNTN, SOX21, SPDYE2B, SPEF2,
SPMAP2L, STING1, TACR2, TANK, TBC1D31, TBCCD1, TBXA2R, TINCR, TM4SF20, TMEM151A, TMEM191C, TMEM71, TMEM74, TMEM74B, TMPRSS11E, TMSB15B, TPTE2, TRIM16, TRIM74, UBE2L5, UBE2U, UCP3, UFM1, UGGT1, UNC13C,
VN1R1, VPS28, VPS72, VSTM2B, VXN, WDR43, WDR5B, WNT4, XKR9, YME1L1, ZDHHC13, ZNF254, ZNF256, ZNF827, ZNF98, ZNF99, ZPBP

Silenced gene: AFAP1
